# BB-49-OQ60_10uM

Organism: Homo sapiens
Source: Harmonizome dataset NIBR DRUG-seq U2OS MoA Box Gene Expression Profiles
Set type: drug perturbation
Association: gene-drug perturbation associations by differential expression of gene following drug perturbation
Measurement: gene expression by RNA-seq

Dose=10uM, Doramapimod, Inhibitors of Signal Transduction Pathways;SAPK2 (p38beta) Inhibitors;p38 MAPK Inhibitors targeting MAPK14, MAPK11, MAPK13, MAPK12 (Novartis, 156422)

Increased expression (120):
MT2A, CST3, EIF4EBP1, IL18, RPL18A, HDAC5, MT1E, RPS9, HRNR, ITPA, LSM7, ITGB5, LGALS3BP, RHOC, RPL30, SYTL3, RPS16, LY6E, KRTAP2-3, RPL18, SMIM29, CMTM3, AP1S1, RPL23, ATP6V0B,
TRIP6, KISS1, TSPO, PLPP2, CIB1, MZT2A, CLIC1, BAX, FKBP1A, CLEC11A, MZT2B, RPL35, SFXN3, RPS15, PSMG3, ETV4, NPC2, FES, SPHK1, RPL28, CLMB, CTSB, MYL6, CSRP1, RPS17,
RPLP1, SHMT2, ARL2, RPS19, PSMD2, HTR3A, RPL29, RPS5, TGM2, LSM4, TXNRD2, MRPL13, REXO2, KRT34, TMSB10, PXDN, TIMP1, PXMP2, CTTN, TAF7L, FXYD5, PLAU, PHC2, STOML2, C19orf33,
RPS10, KHK, SERF2, RFTN1, SLC25A37, MAFF, PHGDH, CRTAP, C11orf68, UBA52, SYTL1, CARD19, FN1, GLRX, LYPLA2, ZNHIT1, DMKN, ERCC1, RPS28, TOMM34, GRN, GPX1, ARPC1B, BATF, OCIAD2,
MYL2, NSMCE1, IMPDH2, DDX41, RPL6, PHLDA3, VPS25, BCAP31, RPL15, STX10, CD151, GPAA1, NME3, TMEM160, GALK1, SERTAD1, KIF17, RPL13A, PRKCSH, FIBCD1

Decreased expression (98):
- TMSB4X (thymosin beta 4 X-linked)
- DDIT4 (DNA damage inducible transcript 4)
- LOXL4 (lysyl oxidase like 4)
- HDGF (heparin binding growth factor)
- DHRS2 (dehydrogenase/reductase 2)
- JPT1 (Jupiter microtubule associated homolog 1)
- ANXA2 (annexin A2)
- RNASEH2A (ribonuclease H2 subunit A)
- CLDN4 (claudin 4)
- TNNT1 (troponin T1, slow skeletal type)
- HR (HR lysine demethylase and nuclear receptor corepressor)
- S100A10 (S100 calcium binding protein A10)
- BMP4 (bone morphogenetic protein 4)
- CD70 (CD70 molecule)
- SCD (stearoyl-CoA desaturase)
- SLC12A7 (solute carrier family 12 member 7)
- ALDH3B1 (aldehyde dehydrogenase 3 family member B1)
- SLC25A21 (solute carrier family 25 member 21)
- GLS2 (glutaminase 2)
- COA4 (cytochrome c oxidase assembly factor 4 homolog)
- TPM1 (tropomyosin 1)
- ADGRG1 (adhesion G protein-coupled receptor G1)
- CXCL14 (C-X-C motif chemokine ligand 14)
- AKIP1 (A-kinase interacting protein 1)
- PTMA (prothymosin alpha)
- FTL (ferritin light chain)
- ZNF467 (zinc finger protein 467)
- KRT10 (keratin 10)
- IVNS1ABP (influenza virus NS1A binding protein)
- PPP1R37 (protein phosphatase 1 regulatory subunit 37)
- S100A2 (S100 calcium binding protein A2)
- ZFYVE1 (zinc finger FYVE-type containing 1)
- RBM3 (RNA binding motif protein 3)
- ACTG1 (actin gamma 1)
- UBL4A (ubiquitin like 4A)
- DYNLL2 (dynein light chain LC8-type 2)
- CRYAB (crystallin alpha B)
- FAM120AOS (family with sequence similarity 120 member A opposite strand)
- EDN2 (endothelin 2)
- ENC1 (ectodermal-neural cortex 1)
- SYNGAP1 (synaptic Ras GTPase activating protein 1)
- CYCS (cytochrome c, somatic)
- MTRF1L (mitochondrial translation release factor 1 like)
- TNFSF9 (TNF superfamily member 9)
- PDXK (pyridoxal kinase)
- WNT11 (Wnt family member 11)
- PKP4 (plakophilin 4)
- COA1 (cytochrome c oxidase assembly factor 1)
- WNT6 (Wnt family member 6)
- SUMO2 (small ubiquitin like modifier 2)
- TFDP1 (transcription factor Dp-1)
- FTH1 (ferritin heavy chain 1)
- CHORDC1 (cysteine and histidine rich domain containing 1)
- CDPF1 (cysteine rich DPF motif domain containing 1)
- TXNL4A (thioredoxin like 4A)
- MN1 (MN1 proto-oncogene, transcriptional regulator)
- CDKN3 (cyclin dependent kinase inhibitor 3)
- LSR (lipolysis stimulated lipoprotein receptor)
- BCLAF1 (BCL2 associated transcription factor 1)
- BMP5 (bone morphogenetic protein 5)
- PRDX1 (peroxiredoxin 1)
- LAMA5 (laminin subunit alpha 5)
- ATP5F1E (ATP synthase F1 subunit epsilon)
- SCX (scleraxis bHLH transcription factor)
- CIAO2A (cytosolic iron-sulfur assembly component 2A)
- METRNL (meteorin like, glial cell differentiation regulator)
- SH3BP5 (SH3 domain binding protein 5)
- CARD8 (caspase recruitment domain family member 8)
- RILPL2 (Rab interacting lysosomal protein like 2)
- SYNPO (synaptopodin)
- ACTR1A (actin related protein 1A)
- SAP30 (Sin3A associated protein 30)
- HSPA8 (heat shock protein family A (Hsp70) member 8)
- GNAS (GNAS complex locus)
- WNK1 (WNK lysine deficient protein kinase 1)
- MTHFD2 (methylenetetrahydrofolate dehydrogenase (NADP+ dependent) 2, methenyltetrahydrofolate cyclohydrolase)
- DNAJB2 (DnaJ heat shock protein family (Hsp40) member B2)
- BMPR2 (bone morphogenetic protein receptor type 2)
- PLAA (phospholipase A2 activating protein)
- MOGAT2 (monoacylglycerol O-acyltransferase 2)
- CSDE1 (cold shock domain containing E1)
- CLK3 (CDC like kinase 3)
- HSPB1 (heat shock protein family B (small) member 1)
- COX20 (cytochrome c oxidase assembly factor COX20)
- MBD5 (methyl-CpG binding domain protein 5)
- RNF5 (ring finger protein 5)
- RNF187 (ring finger protein 187)
- SFXN1 (sideroflexin 1)
- SDC2 (syndecan 2)
- RBM12 (RNA binding motif protein 12)
- BCL2L13 (BCL2 like 13)
- ZDHHC2 (zDHHC palmitoyltransferase 2)
- KRT80 (keratin 80)
- BCL3 (BCL3 transcription coactivator)
- SIN3A (SIN3 transcription regulator family member A)
- NDUFV2 (NADH:ubiquinone oxidoreductase core subunit V2)
- PTBP1 (polypyrimidine tract binding protein 1)
- RPS6KB1 (ribosomal protein S6 kinase B1)

Link: https://pubchem.ncbi.nlm.nih.gov/compound/156422
